Set: JAKMIP1
Species: Homo sapiens
Database: Enrichr library LINCS L1000 CRISPR KO Consensus Sigs
Set type: genes differentially expressed after knockdown, knockout, mutation or overexpression of the named gene
Resource: https://maayanlab.cloud/sigcom-lincs/#/Download

Up-regulated or higher (245):
ABCC1, ABLIM1, ACTN1, ADGRE1, ADGRE5, ADM, AKT3, ALCAM, ALDH3B2, AMPD2, AMPD3, ANO10, ANXA1, ANXA3, ANXA6, AQP3, AREG, ARID4B, ARPP19, ATF3, ATF7IP, ATG101, ATP13A1, ATP6V1D, BASP1,
BCL3, BID, BIK, BLVRB, CA12, CCN2, CD82, CDR2L, CHD7, CHPT1, CLDN10, CLU, COL7A1, COL9A3, COTL1, CRISP3, CRK, CSGALNACT1, CX3CL1, CXCL5, CXCL8, CYP1B1, CYTH1, DDRGK1, DDX3X,
DGKZ, DHTKD1, DKK1, DST, DUSP2, EGR1, EIF2S3, EIF3G, EPHA2, ERAP2, FGGY, FJX1, FOSB, FOSL1, FTH1, FXYD5, G6PD, GAA, GALNT1, GALNT7, GBP2, GFAP, GNAS, GOLGA8A, GPI,
GPM6A, GPR137B, GPRC5B, GRINA, GSTP1, HIRA, HK1, HMGA1, HMGCS2, IER5, IFRD2, IKBKE, IKZF1, IL17RA, IL32, IMPDH2, INHBA, INHBB, IRS2, ITK, JMJD6, JUNB, KCNAB2, KCNN4, KDSR,
KIF3B, KLF2, KLF6, KLF9, KLK10, KLK11, KRT14, KRT17, KRT5, KRT7, KRT81, KYNU, LAMC2, LARP1, LCN2, LOXL2, LRRC59, LTF, LY75, LYPD3, MAGEA12, MAGEA3, MAGEA6, MALT1, MAN1C1,
MAP3K5, MAP7, MBD2, MBOAT7, MCOLN1, MGAM, MRC2, MSL1, MT1H, MT1HL1, MT1X, MT2A, NDRG3, NEBL, NINJ1, NKX3-1, NRCAM, OXA1L, OXTR, P4HA2, PABPC4, PALLD, PCBP4, PCDH9, PCM1,
PDLIM4, PDZK1IP1, PFKFB3, PFKP, PI3, PIEZO1, PIK3CD, PIP, PIP4K2A, PLAUR, PMEPA1, PODXL, PPP3CA, PRPF4, PRSS21, PTPRK, PUF60, QDPR, RAB5A, RARRES1, RCN1, RELA, RELB, ROBO1, RRAGD,
RRS1, RTN3, RUNX3, S100A7, SEC14L1, SELL, SERPINB5, SF3A1, SGK1, SH3BP4, SIDT2, SIK1, SLC12A2, SLC22A4, SLC31A2, SLC4A1, SLC5A6, SLPI, SMC1A, SNCA, SORL1, SOX9, SPATA20, STK10, TAP1,
TAPBP, TARP, TBC1D5, TCF7, TCIRG1, TCN1, TFF1, TGM2, TIMM22, TKT, TLE1, TM9SF3, TMEM158, TNFAIP1, TNFAIP3, TNFRSF10B, TNFRSF12A, TNFRSF21, TNIP1, TPCN1, TPM2, TRIM14, TRIM16, TRIM29, TSC22D2,
TSPO, TUBB2A, UCP2, USP9X, UTP14A, VCL, VNN2, VPS37B, VPS51, VWA8, WASHC4, WDR7, WNT5B, WWC1, ZIC1, ZKSCAN1, ZMAT3, ZNF652, ZNF91, ZYX

Down-regulated or lower (246):
CEACAM6, KCTD12, NINJ2, COL15A1, BARD1, CKB, COL3A1, TXNIP, FZD6, SERPINF1, KLHL23, PANK3, MYCN, TIMP3, NFATC3, KCNE4, DNMT3A, CALD1, ADH1B, HMGB2, RNASE1, EPCAM, AEBP1, CNOT8, GTF2A2,
MYL1, PKP2, APOBEC3G, LSM5, DENND1B, ADGRF5, AKR1C2, PTGER3, TBC1D9, SSPN, CDKN3, NCK1, GLOD4, ESRP1, RETREG1, ENPP2, HLA-DQA1, HPGD, SERPIND1, NRP1, TYROBP, ITGA4, SNX7, SLIT2, FABP4,
PID1, RASA2, ACTA1, CLEC2B, MYH2, FZD5, CDH11, GNAI1, FHL1, ITGAE, MATN2, RLN1, ARG2, PTP4A3, LYZ, IL1A, ABCA8, TBL1XR1, TMEM176B, NDN, MYL2, BCHE, PGAP1, CPB1, SETBP1,
PRSS8, CDH3, CEBPA, DDX3Y, IFI27, COL6A3, APOA2, OGN, CACNA2D2, ADIRF, LY6E, LPAR6, HSPB8, DLC1, ERBB3, MPZL2, SCD, PDGFRA, RAD51AP1, MRPL13, CCL19, HPGDS, ISL1, KIF1A, THBD,
ACSL4, SFTPD, DNM1L, C7, MMP13, RAB25, KDM5D, RAMP1, CASP1, FRZB, SPARCL1, SAMSN1, MYH11, CCND2, HBB, MECOM, RET, EIF1AY, CKM, UBE2A, TPSAB1, MFAP2, A2M, TSPAN13, CLIC5,
GPC3, MAOA, LGR4, FMOD, PLAC8, TUSC3, MDK, RBX1, BEX1, FABP5, POSTN, AIDA, POLE2, PLN, HMGB3, IL17RB, LAMA4, BCAM, INSIG1, PCDH17, SLIT3, FBLN1, SYBU, FBXO5, DCN,
LDB2, EMP2, ITM2C, C4BPA, FCGRT, PCLAF, RNF128, CTSK, TXNDC9, AHR, OLFML3, OLFM1, SELENOP, EGFL6, TPSB2, EXOC5, ABCB1, CTSH, DPT, KRT20, RPS4Y1, AKR1C3, SRP9, FXYD6, RAB38,
ENO2, SPON2, ADGRL2, ASF1A, LPXN, ID4, HS3ST1, PTGIS, CILP, CD9, IGF1, TNS1, GZMA, MFAP4, HOXD1, TFPI, COL14A1, FADS1, TGFBR3, USP9Y, LDOC1, CRABP2, RARRES2, IGFBP5, SELENOW,
PSAT1, MDFIC, PTPN13, EPHX1, LUM, DHCR24, TTN, NPY1R, CDCA4, TNNC2, E2F2, PFDN4, ACAT2, LGR5, ADGRG2, ECM2, APOB, SPINK1, CXCL14, CRYZ, THBS1, KRT19, AKR1C1, JCHAIN, PTPRN2,
TSPAN7, PLS1, TNNI2, CDH1, RBP1, FIS1, SMYD3, APOA1, DES, LRRC40, SOS1, COLEC12, SRPX, ANK2, EMP1, SPON1, CHRDL1, PTGS2, PLSCR4, FABP1, PRDX2
